Organism: Homo sapiens
Source: Enrichr library Old CMAP
Set type: genes differentially expressed after treatment with a drug or compound
Resource: http://www.broadinstitute.org/cmap/

Up-regulated or higher (100):
ACAA2, AFDN, AKAP8L, AMOT, ANGPT1, ARVCF, ASIC4, BFSP2, BMP2, CAMSAP1, CCN3, CCRL2, CD52, CLEC4M, CLTA, CSNK1G1, CTNS, CYLD, CYP3A7, DCN, DHRS12, DLX2, DMBT1, DRD2, DUSP1,
ERG28, EXPH5, FCGR3B, FMO5, FN1, GAS7, GFER, GNA15, GPC1, GPC3, GPR137, GRPR, HNRNPDL, IFI35, IFNW1, IL36A, KLK13, KLRD1, KRT23, LAIR1, LAMB4, LEFTY1, LLGL1, LOC91316, LPCAT4,
MAOA, MAPK8IP3, MASP1, MC5R, MCAM, MMP16, MST1R, MTHFR, MYCNOS, MYL10, NANOG, NMBR, PAX2, PCDH9, PCK1, PDIA2, PIK3R5, PLEKHF1, PODXL2, POU2F2, PRB1, PSG5, PVR, RAB40C, RBP4,
RHO, RIMS2, RNF17, RPS4Y1, RUNX1, SCAND2P, SCARA3, SIRPA, SLC43A3, SNHG14, SOCS3, SPIB, SPTBN1, SULT4A1, TBX6, THY1, TICAM1, TRIM10, TSKS, UNC119, UPK2, USP53, VAV2, WIPF1, ZNF205-AS1

Down-regulated or lower (100):
ERN2, ANKRD40, RAB3IL1, COPZ2, DNMT3A, GTF2A1, FBXO22, ADGRG2, ZFHX4, NLRX1, VIPR1, CFD, BTBD8, ZBTB22, PRSS16, MACF1, PDE6B, BGLAP, TMEM38B, DEAF1, RNF19A, MTA2, MKNK2, FLJ22184, SLC9A1,
KIAA0319L, WDR33, PER3, RASSF8, NT5DC3, KIF13B, GAS2, KLF3, DYRK3, PGR, NIP7, TEP1, FERMT1, CCNO, RALGPS2, MTCP1, ARHGAP45, GARRE1, HOXC8, BRIX1, ZNF331, ANAPC2, CNGB3, BHLHE41, ANKFY1,
CLCF1, SLC9A8, PLEKHA2, POLR1F, PROCR, OPA3, RPL23AP32, IFI27, H1-3, GNG3, GNG4, MRM1, CEMIP, ABCA7, CLCN6, ETAA1, LGALSL, VAV1, IFI6, SIRT6, WDR62, NXPH4, FSTL3, GK3, GABRB2,
EVPL, CLBA1, OR2B6, KDM8, FBXL6, STK17B, CLDN1, TCTN1, DPY19L1P1, PRR14L, NPIPB3, H4C6, OTUB2, USP18, LINC00597, SLC25A23, HMOX1, MYL12A, LAMB3, DENND4A, RHBDD3, FFAR2, CRABP1, FBXO31, POMT2

Gene list: bephenium hydroxynaphthoate-5263
